Organism: Homo sapiens
Source: CM4AI KOLF21J CRISPRi Gene Perturbation Atlas, Harmonizome

Up-regulated genes (233):
LMO1, BIN2, DAND5, SKOR2, PCDHGB3, IRS1, MAP1LC3C, RORC, RGCC, CT55, ZNF831, CD53, SMIM15, MRLN, RUVBL1, NR4A3, DLK1, SLC46A2, GATA2, PLA2G4E, CCIN, TAS2R46, GIMAP8, TRPV3, XKR6,
CDH5, PAX9, PGAM4, GPR150, TAFAZZIN, OR52H1, TJP2, TTC36, EML6, LRRC32, GARRE1, CCL25, TNFRSF11A, FOXS1, ANXA13, LRCOL1, LOC124903372, DDX25, RNF227, TSPAN32, MYH13, PCDHGC4, ENPP6, IFITM10, TWIST1,
OSGIN2, FGL2, GRAP2, SPMIP3, SPATA45, GPR62, MTMR1, DAPL1, BTBD19, POU3F2, LAMB3, KISS1, RASD1, TMEM151A, IL5, RPL13A, OR10A2, VN1R2, LRTM3, IDI2, CFAP210, SLC6A3, PLPP4, SPATA33, CXorf58,
HTR3C, COX7A1, FETUB, OOSP4A, ALPK2, ZCCHC12, MNMIP1, VPS37A, TAF7L, CLRN1, CHRM1, POF1B, LGALS4, GPRC6A, PSG8, WEE2, IZUMO3, FERMT3, TBC1D26, SCGN, RNF113B, RCL1, ZMYND10, PHACTR3, ABRA,
GTF3C6, AMER2, CAMP, AFG2B, CRB3, TNFSF10, TEX101, HSPB9, LCN15, ZNF324B, SHISA3, SPDYE2B, GFI1B, ZNF556, SMIM5, XKR3, OR5H2, TRPC7, ACOT12, CNTN6, CLPP, MRPS30, SOCS2, AKT1S1, PCSK4,
TNFSF9, SIN3A, LRRC71, FADS6, MCHR1, CLCNKB, VWA7, ARX, CHRNA6, RNPS1, ANGPTL7, RBM20, PSMD8, CST9L, PPM1K, TCF21, NRK, CCZ1, SLC9A3, GRIP1, C6orf58, SFXN3, STOML2, STRA8, GPR37L1,
SOX1, RSPH10B2, CCDC17, PLAAT4, ACTN3, THSD8, SMIM34, GOLGA8K, FAM219A, LGSN, MCL1, PTGFR, DMRTC1, TIMD4, ZNF99, CPLX3, AP5Z1, NPIPA9, CRH, KLHL25, SNAP25, OR4D10, TMEM132E, WT1, HSPA1L,
FLI1, CLEC2A, ACCS, PLIN4, PNLDC1, EEF2, INSYN1, OR1A1, TLR6, NR1I3, SIX4, RIPPLY2, CASP1, SPATA31G1, DHH, CXorf65, UBXN11, GABRA1, MRC1, MUC16, RTKN, CCDC74A, ANXA8, TCERG1L, SLC17A8,
CPN2, CORT, NACAD, TDRD6, NAPSA, RERGL, SPDYE2, CFB, ISL1, CD80, FBLIM1, ISLR, COX18, HLA-DOB, NOP14, RBKS, TBPL2, GBP6, RPA4, SPTBN5, TNFRSF14, GSTT2B, SULT6B1, TEX12, HPX,
CCDC87, S100A1, NKX2-6, BNIP2, TEKT5, DAAM2, NYX, TMEM150A

Silenced gene: DBF4B
